Gene list: CPC004 PC3 6H-piplartine-10.0
Species: Homo sapiens
Database: Enrichr library LINCS L1000 Chem Pert
Set type: genes differentially expressed after treatment with a drug or compound
Resource: https://clue.io/

Up-regulated or higher (60):
ABHD2, ADH5, APBB2, APEH, APOE, ARHGAP33, ARID1A, ARL2BP, ATP5MJ, AURKA, BBX, C1QB, CACNA1I, CALCRL, CASP1, CCDC59, CD44, CLEC16A, DICER1, DRD1, EDA, EPS8L1, FAM135A, FOXC2, GTF2E2,
HEMK1, HNF4A, HNF4G, HSP90B1, HSPH1, IGFBP1, IGHM, ISG20, LAP3, MELK, MLNR, NFIL3, NOLC1, NOS2, NPTN, NPTX1, NRG1, NUDT21, PAGR1, PHGDH, PKLR, PPCDC, PRCP, PTK2B, PTPRF,
SLC27A3, STUM, TCP10L3, TGM2, TMEM97, UBE2C, UTP14A, WFDC8, WSB1, ZNF586

Down-regulated or lower (46):
- ABCC6 (ATP binding cassette subfamily C member 6)
- AFM (afamin)
- AMACR (alpha-methylacyl-CoA racemase)
- ARID5B (AT-rich interaction domain 5B)
- ARL3 (ARF like GTPase 3)
- ASB4 (ankyrin repeat and SOCS box containing 4)
- ASF1B (anti-silencing function 1B histone chaperone)
- ATXN10 (ataxin 10)
- AUH (AU RNA binding methylglutaconyl-CoA hydratase)
- BHLHE40 (basic helix-loop-helix family member e40)
- CARMIL1 (capping protein regulator and myosin 1 linker 1)
- CCDC33 (coiled-coil domain containing 33)
- CD63 (CD63 molecule)
- CLDN7 (claudin 7)
- CYP11A1 (cytochrome P450 family 11 subfamily A member 1)
- DAGLA (diacylglycerol lipase alpha)
- DENR (density regulated re-initiation and release factor)
- DRAM1 (DNA damage regulated autophagy modulator 1)
- DYRK2 (dual specificity tyrosine phosphorylation regulated kinase 2)
- EPM2A (EPM2A glucan phosphatase, laforin)
- FKBP4 (FKBP prolyl isomerase 4)
- GPD2 (glycerol-3-phosphate dehydrogenase 2)
- GRM2 (glutamate metabotropic receptor 2)
- HAND2 (heart and neural crest derivatives expressed 2)
- HCFC1R1 (host cell factor C1 regulator 1)
- ING1 (inhibitor of growth family member 1)
- IPO9 (importin 9)
- IQGAP1 (IQ motif containing GTPase activating protein 1)
- ITGA2B (integrin subunit alpha 2b)
- ITGB3BP (integrin subunit beta 3 binding protein)
- KIF14 (kinesin family member 14)
- LIPA (lipase A, lysosomal acid type)
- LPGAT1 (lysophosphatidylglycerol acyltransferase 1)
- LRPAP1 (LDL receptor related protein associated protein 1)
- MAPKAPK2 (MAPK activated protein kinase 2)
- MTERF3 (mitochondrial transcription termination factor 3)
- NUS1P3 (NUS1 pseudogene 3)
- PHKB (phosphorylase kinase regulatory subunit beta)
- RECK (reversion inducing cysteine rich protein with kazal motifs)
- RUVBL1 (RuvB like AAA ATPase 1)
- SH3BP5 (SH3 domain binding protein 5)
- SPAG7 (sperm associated antigen 7)
- STAT5B (signal transducer and activator of transcription 5B)
- TMCO1 (transmembrane and coiled-coil domains 1)
- URI1 (URI1 prefoldin like chaperone)
- ZNF148 (zinc finger protein 148)
